Organism: Homo sapiens
Source: Enrichr library LINCS L1000 Chem Pert
Set type: genes differentially expressed after treatment with a drug or compound
Resource: https://clue.io/

Up-regulated or higher (79):
SSBP2, ERLIN1, MBNL2, CASQ2, PRB1, IDH2, TPM1, RITA1, NOTCH1, CNTN1, STIMATE, GADD45A, CACTIN, IMPDH1, RPA2, EMILIN1, HSPA1L, MCOLN1, BSPRY, ACP1, RNH1, EML3, NPEPL1, FBXW10B, PRKAG2,
CD81, DSG2, BATF, EIF3M, ADAM18, CCDC144A, HSPH1, MELK, PTK2B, PKP3, FOXE1, ASRGL1, CTDP1, EPAS1, FRS3, APOOL, SLC25A13, PLS1, PKLR, ENSA, TRIM2, CFAP410, IFNGR1, C11ORF48, IARS1,
CLN3, DICER1, FDFT1, SYT11, CACNA1D, HSP90B1, ZNF586, EP300, CASKIN2, LOXL1, GDI2, BBLN, EPN2, CDHR1, EFNB1, GMFB, NREP, CCDC30, GPR12, CSF1, LMF2, BUB1, C5, ATP11B, REEP4,
ADH5, CHST5, DECR2, CCL25

Down-regulated or lower (38):
ADAMTS7, AHCYL2, ANO10, ARID5B, ASAP3, ATP6V0C, ATP6V1D, BBS4, BEND5, BZW1, C2orf72, CACTIN, CALU, CASP1, CCDC33, CCDC40, CEP85, CLCN4, CMPK1, CPNE3, DYRK1A, EFCAB11, EIF1AX, EPAS1, ERAP1,
GABRG2, GNAS, IKBKE, IL27RA, INPP5K, LINC00588, LPGAT1, NR3C1, NR3C2, PTPN21, SKIC2, SMNDC1, TMEM97

Gene list: CPC017 MCF7 6H-geldanamycin-10.0
